Organism: Mus musculus
Source: Enrichr library SysMyo Muscle Gene Sets
Set type: genes differentially expressed in disease samples or models against controls
Resource: http://sys-myo.rhcloud.com/

Down-regulated or lower (78):
- Il15 (interleukin 15)
- Ano10 (anoctamin 10)
- Pm20d1 (peptidase M20 domain containing 1)
- Fgf13 (fibroblast growth factor 13)
- Cpeb3 (cytoplasmic polyadenylation element binding protein 3)
- Suclg2 (succinate-Coenzyme A ligase, GDP-forming, beta subunit)
- Sult1a1 (sulfotransferase family 1A, phenol-preferring, member 1)
- Gstt1 (glutathione S-transferase, theta 1)
- Maob (monoamine oxidase B)
- Ppp1r3b (protein phosphatase 1, regulatory subunit 3B)
- Tef (thyrotroph embryonic factor)
- Cyp1a1 (cytochrome P450, family 1, subfamily a, polypeptide 1)
- Acot2 (acyl-CoA thioesterase 2)
- Shld1 (shieldin complex subunit 1)
- Stat5b (signal transducer and activator of transcription 5B)
- Adi1 (acireductone dioxygenase 1)
- Gstm7 (glutathione S-transferase, mu 7)
- Slc22a5 (solute carrier family 22 (organic cation transporter), member 5)
- Dusp18 (dual specificity phosphatase 18)
- Rbfox1 (RNA binding protein, fox-1 homolog (C. elegans) 1)
- Aldh6a1 (aldehyde dehydrogenase family 6, subfamily A1)
- Pcnt (pericentrin (kendrin))
- Ces1d (carboxylesterase 1D)
- Selenbp1 (selenium binding protein 1)
- Klhdc1 (kelch domain containing 1)
- Cabcoco1 (ciliary associated calcium binding coiled-coil 1)
- Prxl2a (peroxiredoxin like 2A)
- Hnmt (histamine N-methyltransferase)
- Ift81 (intraflagellar transport 81)
- Entpd5 (ectonucleoside triphosphate diphosphohydrolase 5)
- Lamb3 (laminin, beta 3)
- Sun3 (Sad1 and UNC84 domain containing 3)
- Rhobtb1 (Rho-related BTB domain containing 1)
- Adhfe1 (alcohol dehydrogenase, iron containing, 1)
- Nr3c2 (nuclear receptor subfamily 3, group C, member 2)
- Cmya5 (cardiomyopathy associated 5)
- Tgfbr3 (transforming growth factor, beta receptor III)
- Arhgap20 (Rho GTPase activating protein 20)
- Pim2 (Pim2, proto-oncogene, serine/threonine kinase)
- Hadh (hydroxyacyl-Coenzyme A dehydrogenase)
- Ppm1l (protein phosphatase 1 (formerly 2C)-like)
- Kiz (kizuna centrosomal protein)
- Sdha (succinate dehydrogenase complex, subunit A, flavoprotein (Fp))
- Mlf1 (myeloid leukemia factor 1)
- Abcc9 (ATP-binding cassette, sub-family C member 9)
- Egflam (EGF-like, fibronectin type III and laminin G domains)
- Slc20a2 (solute carrier family 20, member 2)
- Tmtc4 (transmembrane and tetratricopeptide repeat containing 4)
- Ttll1 (tubulin tyrosine ligase-like 1)
- Mylk3 (myosin light chain kinase 3)
- Ccrl2 (C-C motif chemokine receptor-like 2)
- As3mt (arsenite methyltransferase)
- Zfyve21 (zinc finger, FYVE domain containing 21)
- Gpr22 (G protein-coupled receptor 22)
- Mccc2 (methylcrotonoyl-Coenzyme A carboxylase 2 (beta))
- Gpcpd1 (glycerophosphocholine phosphodiesterase 1)
- Spryd7 (SPRY domain containing 7)
- Kcnd2 (potassium voltage-gated channel, Shal-related family, member 2)
- Cacnb2 (calcium channel, voltage-dependent, beta 2 subunit)
- Aqp4 (aquaporin 4)
- Herpud1 (homocysteine-inducible, endoplasmic reticulum stress-inducible, ubiquitin-like domain member 1)
- Pink1 (PTEN induced putative kinase 1)
- Efnb3 (ephrin B3)
- Asb15 (ankyrin repeat and SOCS box-containing 15)
- Abhd18 (abhydrolase domain containing 18)
- Epha4 (Eph receptor A4)
- Tcp11l2 (t-complex 11 (mouse) like 2)
- Retreg1 (reticulophagy regulator 1)
- Ybx2 (Y box protein 2)
- Tppp (tubulin polymerization promoting protein)
- Nampt (nicotinamide phosphoribosyltransferase)
- Klf15 (Kruppel-like transcription factor 15)
- Dbt (dihydrolipoamide branched chain transacylase E2)
- Tbc1d10c (TBC1 domain family, member 10c)
- Ppm1k (protein phosphatase 1K (PP2C domain containing))
- Pank1 (pantothenate kinase 1)
- Mpped2 (metallophosphoesterase domain containing 2)
- Hlf (HLF transcription factor, PAR bZIP family)

Gene list: MGS1498 Murine ventricle Gata4 heterozygotes transverse aortic constriction v control GSE5500
Study: GSE5500
